CPC006 PC3 6H-arachidonyl trifluoro-methyl ketone-80.0
Homo sapiens, Enrichr library LINCS L1000 Chem Pert

Set type: genes differentially expressed after treatment with a drug or compound
Resource: https://clue.io/

Up-regulated or higher (135):
- C6orf62 (chromosome 6 open reading frame 62)
- FAM168A (family with sequence similarity 168 member A)
- IQCH (IQ motif containing H)
- BSPRY (B-box and SPRY domain containing)
- AP1S1 (adaptor related protein complex 1 subunit sigma 1)
- DUSP5 (dual specificity phosphatase 5)
- RFX1 (regulatory factor X1)
- PTMA (prothymosin alpha)
- CYP3A43 (cytochrome P450 family 3 subfamily A member 43)
- PODNL1 (podocan like 1)
- CLEC16A (C-type lectin domain containing 16A)
- MELK (maternal embryonic leucine zipper kinase)
- ARL4C (ARF like GTPase 4C)
- NPHP4 (nephrocystin 4)
- POLG2 (DNA polymerase gamma 2, accessory subunit)
- ADCY2 (adenylate cyclase 2)
- CNOT3 (CCR4-NOT transcription complex subunit 3)
- ABR (ABR activator of RhoGEF and GTPase)
- NOX4 (NADPH oxidase 4)
- LRPAP1 (LDL receptor related protein associated protein 1)
- GLP2R (glucagon like peptide 2 receptor)
- IKBKE (inhibitor of nuclear factor kappa B kinase subunit epsilon)
- IL27RA (interleukin 27 receptor subunit alpha)
- TRIM13 (tripartite motif containing 13)
- ARHGEF6 (Rac/Cdc42 guanine nucleotide exchange factor 6)
- ASRGL1 (asparaginase and isoaspartyl peptidase 1)
- HNF4G (hepatocyte nuclear factor 4 gamma)
- ACADL (acyl-CoA dehydrogenase long chain)
- PHGDH (phosphoglycerate dehydrogenase)
- COPZ2 (coat protein complex I subunit zeta 2)
- CCDC59 (coiled-coil domain containing 59)
- AKAP9 (A-kinase anchoring protein 9)
- ANKRD1 (ankyrin repeat domain 1)
- CNGB3 (cyclic nucleotide gated channel subunit beta 3)
- ESR1 (estrogen receptor 1)
- INVS (inversin)
- AP2S1 (adaptor related protein complex 2 subunit sigma 1)
- EDA (ectodysplasin A)
- ISOC1 (isochorismatase domain containing 1)
- AP3S2 (adaptor related protein complex 3 subunit sigma 2)
- PSMD9 (proteasome 26S subunit, non-ATPase 9)
- CALM3 (calmodulin 3)
- ENTREP3 (endosomal transmembrane epsin interactor 3)
- PLXNA1 (plexin A1)
- ANXA11 (annexin A11)
- DPYSL3 (dihydropyrimidinase like 3)
- CRYGC (crystallin gamma C)
- RHOV (ras homolog family member V)
- NREP (neuronal regeneration related protein)
- PVR (PVR cell adhesion molecule)
- C11orf71 (chromosome 11 open reading frame 71)
- APOOL (apolipoprotein O like)
- PTPRJ (protein tyrosine phosphatase receptor type J)
- SLC38A7 (solute carrier family 38 member 7)
- RNF34 (ring finger protein 34)
- ATP5F1D (ATP synthase F1 subunit delta)
- APPBP2 (amyloid beta precursor protein binding protein 2)
- MNAT1 (MNAT1 component of CDK activating kinase)
- UBQLN2 (ubiquilin 2)
- IGHM (immunoglobulin heavy constant mu)
- YJU2 (YJU2 splicing factor homolog)
- CIB2 (calcium and integrin binding family member 2)
- PKLR (pyruvate kinase L/R)
- FBL (fibrillarin rRNA 2'-O-methyltransferase)
- CCL25 (C-C motif chemokine ligand 25)
- ADH5 (alcohol dehydrogenase 5 (class III), chi polypeptide)
- PATZ1 (POZ/BTB and AT hook containing zinc finger 1)
- TGM2 (transglutaminase 2)
- FBXL12 (F-box and leucine rich repeat protein 12)
- AMZ2 (archaelysin family metallopeptidase 2)
- CNTNAP2 (contactin associated protein 2)
- PXDC1 (PX domain containing 1)
- HOMER2 (homer scaffold protein 2)
- BTN3A3 (butyrophilin subfamily 3 member A3)
- GRIK1 (glutamate ionotropic receptor kainate type subunit 1)
- APBB2 (amyloid beta precursor protein binding family B member 2)
- CDHR1 (cadherin related family member 1)
- ARRB2 (arrestin beta 2)
- PKP3 (plakophilin 3)
- ADRA2A (adrenoceptor alpha 2A)
- CRYGA (crystallin gamma A)
- CRYGB (crystallin gamma B)
- SPACA9 (sperm acrosome associated 9)
- CCNA2 (cyclin A2)
- ANXA2P2 (annexin A2 pseudogene 2)
- HSPH1 (heat shock protein family H (Hsp110) member 1)
- TMEM97 (transmembrane protein 97)
- EVL (Enah/Vasp-like)
- AK2 (adenylate kinase 2)
- EPS8L1 (EPS8 signaling adaptor L1)
- BCAP29 (B cell receptor associated protein 29)
- CHRNA2 (cholinergic receptor nicotinic alpha 2 subunit)
- MPIG6B (megakaryocyte and platelet inhibitory receptor G6b)
- CNOT8 (CCR4-NOT transcription complex subunit 8)
- UBE2C (ubiquitin conjugating enzyme E2 C)
- HADHA (hydroxyacyl-CoA dehydrogenase trifunctional multienzyme complex subunit alpha)
- ITPR1 (inositol 1,4,5-trisphosphate receptor type 1)
- DICER1 (dicer 1, ribonuclease III)
- ARID1A (AT-rich interaction domain 1A)
- PTK2B (protein tyrosine kinase 2 beta)
- FUBP1 (far upstream element binding protein 1)
- CD55 (CD55 molecule (Cromer blood group))
- ITGB3 (integrin subunit beta 3)
- ATP1A1 (ATPase Na+/K+ transporting subunit alpha 1)
- ZWILCH (zwilch kinetochore protein)
- ALDH18A1 (aldehyde dehydrogenase 18 family member A1)
- PRCP (prolylcarboxypeptidase)
- FOXC2 (forkhead box C2)
- APOE (apolipoprotein E)
- ERG (ETS transcription factor ERG)
- VIPAS39 (VPS33B interacting protein, apical-basolateral polarity regulator, spe-39 homolog)
- IFI44L (interferon induced protein 44 like)
- PNOC (prepronociceptin)
- AURKA (aurora kinase A)
- BTD (biotinidase)
- NQO2 (N-ribosyldihydronicotinamide:quinone dehydrogenase 2)
- AASS (aminoadipate-semialdehyde synthase)
- PLSCR2 (phospholipid scramblase 2)
- HSP90B1 (heat shock protein 90 beta family member 1)
- UBE3B (ubiquitin protein ligase E3B)
- AAK1 (AP2 associated kinase 1)
- GTF2E2 (general transcription factor IIE subunit 2)
- EPOR (erythropoietin receptor)
- BBX (BBX high mobility group box domain containing)
- RENBP (renin binding protein)
- RGS5 (regulator of G protein signaling 5)
- DOCK6 (dedicator of cytokinesis 6)
- RITA1 (RBPJ interacting and tubulin associated 1)
- DNTTIP2 (deoxynucleotidyltransferase terminal interacting protein 2)
- EIF4B (eukaryotic translation initiation factor 4B)
- NR2E3 (nuclear receptor subfamily 2 group E member 3)
- LSM14A (LSM14A mRNA processing body assembly factor)
- ZNF586 (zinc finger protein 586)
- POLD4 (DNA polymerase delta 4, accessory subunit)
- AKAP8L (A-kinase anchoring protein 8 like)

Down-regulated or lower (74):
- PSPH (phosphoserine phosphatase)
- NPBWR2 (neuropeptides B and W receptor 2)
- FHL2 (four and a half LIM domains 2)
- FRMD4A (FERM domain containing 4A)
- HS6ST1 (heparan sulfate 6-O-sulfotransferase 1)
- FGF18 (fibroblast growth factor 18)
- PARP2 (poly(ADP-ribose) polymerase 2)
- ALOX5AP (arachidonate 5-lipoxygenase activating protein)
- PSME2 (proteasome activator subunit 2)
- CHRNG (cholinergic receptor nicotinic gamma subunit)
- COLGALT2 (collagen beta(1-O)galactosyltransferase 2)
- DSP (desmoplakin)
- RLBP1 (retinaldehyde binding protein 1)
- FOXG1 (forkhead box G1)
- HGF (hepatocyte growth factor)
- CCDC40 (coiled-coil domain 40 molecular ruler complex subunit)
- CLDN7 (claudin 7)
- STAT5B (signal transducer and activator of transcription 5B)
- JMJD6 (jumonji domain containing 6, arginine demethylase and lysine hydroxylase)
- CPNE6 (copine 6)
- BPESC1 (blepharophimosis, epicanthus inversus and ptosis candidate 1)
- CARMIL1 (capping protein regulator and myosin 1 linker 1)
- CNOT7 (CCR4-NOT transcription complex subunit 7)
- EGFR (epidermal growth factor receptor)
- SH3BP5 (SH3 domain binding protein 5)
- CCDC33 (coiled-coil domain containing 33)
- SCRN1 (secernin 1)
- GPR88 (G protein-coupled receptor 88)
- ILK (integrin linked kinase)
- DCAF6 (DDB1 and CUL4 associated factor 6)
- FXYD7 (FXYD domain containing ion transport regulator 7)
- PSMG1 (proteasome assembly chaperone 1)
- RUVBL1 (RuvB like AAA ATPase 1)
- PLEKHH3 (pleckstrin homology, MyTH4 and FERM domain containing H3)
- ASGR1 (asialoglycoprotein receptor 1)
- CSPG4 (chondroitin sulfate proteoglycan 4)
- CBX8 (chromobox 8)
- BAHCC1 (BAH domain and coiled-coil containing 1)
- CSNK2A1 (casein kinase 2 alpha 1)
- LSR (lipolysis stimulated lipoprotein receptor)
- ASAP3 (ArfGAP with SH3 domain, ankyrin repeat and PH domain 3)
- BIN1 (bridging integrator 1)
- ARID5B (AT-rich interaction domain 5B)
- RFX5 (regulatory factor X5)
- NRCAM (neuronal cell adhesion molecule)
- DCAF8 (DDB1 and CUL4 associated factor 8)
- PMP22 (peripheral myelin protein 22)
- ATP2B1 (ATPase plasma membrane Ca2+ transporting 1)
- LHX2 (LIM homeobox 2)
- TUBB6 (tubulin beta 6 class V)
- DNAJB1 (DnaJ heat shock protein family (Hsp40) member B1)
- CASP2 (caspase 2)
- MAPKAPK2 (MAPK activated protein kinase 2)
- CNOT4 (CCR4-NOT transcription complex subunit 4)
- PHKB (phosphorylase kinase regulatory subunit beta)
- FDFT1 (farnesyl-diphosphate farnesyltransferase 1)
- CEP164 (centrosomal protein 164)
- RAC2 (Rac family small GTPase 2)
- GOLPH3 (golgi phosphoprotein 3)
- KIF14 (kinesin family member 14)
- BHLHE40 (basic helix-loop-helix family member e40)
- FBLN1 (fibulin 1)
- ALG12 (ALG12 alpha-1,6-mannosyltransferase)
- SLF2 (SMC5/6 complex localization factor 2)
- CSTF1 (cleavage stimulation factor subunit 1)
- ELK4 (ETS transcription factor ELK4)
- USP6NL (USP6 N-terminal like)
- DDX3X (DEAD-box helicase 3 X-linked)
- CACNB1 (calcium voltage-gated channel auxiliary subunit beta 1)
- EHBP1 (EH domain binding protein 1)
- NENF (neudesin neurotrophic factor)
- ASB1 (ankyrin repeat and SOCS box containing 1)
- ATP2B3 (ATPase plasma membrane Ca2+ transporting 3)
- ANO10 (anoctamin 10)
